Gene set: GSE248858 4 V 0 TCPOBOP MOUSE
Species: Mus musculus
Database: Enrichr library RummaGEO DrugPerturbations 2025
Study: GSE248858
Set type: genes differentially expressed after treatment with a drug or compound
Resource: https://rummageo.com/

Up-regulated or higher (412):
Abcc3, Abcc4, Acot7, Adamtsl1, Add2, Adgrg2, Adipor1, Adss1, Agtpbp1, Akr1a1, Alg5, Aph1b, Apoa2, Apoa4, Apoc1, Apoc3, Apof, Aqp11, Por, Arg2, Arhgap36, Arl6ip5, Arpc2, Arpp19, Art4,
Asb9, Atg16l2, Atp2b2, Atp5mj, Atp5mk, Atp5pb, Atp5pd, Atp5pf, Atp6ap2, Atp6v0e, Atxn7l3b, Bag1, Bahd1, Bcap31, Bloc1s1, Bmp8b, Bola3, Bsg, Btf3, Calm2, Catsperd, Ccdc120, Cd151, Cd82, Cdkn2c,
Cep126, Cfap20dc, Chaf1b, Chst2, Ciao2a, Clcf1, Cldn23, Clu, Cnmd, Cnpy2, Col16a1, Col2a1, Colec12, Copz2, Cox16, Cox4i1, Cox6a1, Cox6c, Cox7a2l, Coxfa4, Ctsb, Cwc15, Cx3cr1, Cyb5a, Cystm1,
Dad1, Dapk2, Dctpp1, Ddrgk1, Ddx4, Dhrs7, Dhrs7b, Dolk, Dpy30, Drosha, Duoxa1, E2f2, Ebp, Ect2, Eef1a1, Elovl1, Emc2, Emc6, Endod1, Erc2, Exosc8, Fam110a, Fam110c, Fam171a1, Fas,
Fau, Fetub, Fez2, Fkbp1a, Fmnl2, Fndc5, Fst, Fth1, FTL, Fyb2, Fzd10, Gadd45b, Galnt15, Galnt9, Gapdh, Gas7, Gcsh, Gdf15, Ggta1, Glrx5, Gnai2, Gpx4, Grb14, Gstt1, Gtf2h5,
H2ap, H2az1, Hacd1, Hao2, Hint1, Hmgcl, Hmgn1, Hmgn5, Hnrnpab, Hpx, Hsp90ab1, Iba57, Ifnar2, Ifngr1, Igbp1, Igfbp7, Igsf5, Ilf2, Bri3, Jund, Katna1, Kcnj3, Kel, Khk, Kif20a,
Klhl1, Kmt5a, Krt8, Lamp5, Lamtor1, Larp1b, Lect2, Leprot, Leprotl1, Lhx6, Lratd1, Lrrc20, Lrrc24, Lrrc8b, Lsm10, Macroh2a2, Mad2l2, Mal2, Malsu1, Map2k3, Mcee, Mcfd2, Mecom, Meig1, Meis1,
Mesd, Micos13, Mknk2, Atr, Morn2, Moxd1, Mrpl14, Mrpl34, Mrpl50, Ms4a14, Mtarc2, Mtln, Mtmr11, Mycl, Myo15b, Naa38, Naca, Nadk, Naglu, Nalf2, Naxe, Nceh1, Ncor1, Ndufa1, Ndufa10,
Ndufa13, Ndufa2, Ndufa6, Ndufa8, Ndufb1, Ndufb11, Ndufb5, Ndufb6, Ndufb8, Ndufb9, Ndufc2, Ndufs4, Ndufs5, Ndufv2, Nebl, Nectin2, Nedd9, Nhp2, Nipal3, Nkx2-1, Npm1, Nrg1, Ntan1, Ntn4, Nubpl,
Nudt14, Nup205, Ogfod3, Ophn1, Or9a4, Osbpl3, Ost4, Ostn, Oxt, P2rx4, Pals2, Patj, Pcbd1, Pef1, Pgap2, Pigf, Pi15, Pik3cb, Pitpnc1, Pla2g12a, Plcb1, Pnliprp1, Rbp4, Ppia, Ppic,
Ppp2ca, Ppp6c, Prdm14, Prdx1, Prdx2, Prdx5, Prg4, Prom1, Prrg2, Prss8, Psenen, Psma1, Psma2, Psma4, Psma5, Psma7, Psmb1, Psmd1, Psmd8, Psmf1, Psmg1, Ptges, Ptp4a2, Pygl, Rab5if,
Rala, Rbfox1, Rdh14, Reep1, Rell1, Rer1, Rnf7, Romo1, Rpl11, Rpl22, Rpl23, Rpl23a, Rpl24, Rpl27, Rpl27a, Rpl30, Rpl31, Rpl36a, Rpl36al, Rpl37a, Rpl39, Rpl4, Rpl7, Rpl9, Rps14, Rps15a,
Rps19, Rps20, Rps23, Rps25, Rps26, Rps27a, Rps27l, Rps3, Rps3a1, Rps4x, Rps6, Rtn3, S100a10, Sar1b, Sbk2, Scamp4, Scn5a, Sdhaf4, Sec22a, Sec62, Serpina6, Sgpp2, Sh3yl1, Sidt1, Skp1,
Slc13a3, Slc27a4, Slc48a1, Slc49a3, Slc5a1, Smco4, Smdt1, Smim45, Smpd2, Smpd3, Snrpb2, Snx24, Snx3, Sod1, Sorcs3, Sox4, Spcs1, Spint2, Spring1, Src, Ssr2, St6gal1, Stard10, Stbd1, Sult1a1,
Sumo1, Sumo2, Surf4, Syt14, Tbca, Tc2n, Tex264, Tex36, Tie1, Timm17b, Timm8a1, Tkfc, Tle5, Tm2d1, Tm2d2, Tma7, Tmbim4, Tmcc3, Tmed4, Tmeff2, Tmem176a, Tmem176b, Tmem192, Tmem205, Tmem242,
Tmem271rt, Tmem43, Tmem51, Tmem71, Tmem97, Tmprss4, Tmprss7, Tmt1b, Tnfrsf12a, Tnfrsf1a, Tor1a, Tpm1, Trpt1, Tspo, Ttc23, Ttc32, Tubb1, Tusc1, Txndc17, Txnl4a, Ubac2, Ube2r2, Ubl3, Ubxn1, Uqcc3,
Uqcrb, Uxs1, Vkorc1, Vps37b, Vti1b, Wif1, Yipf1, Ywhah, Ywhaq, Zbtb42, Zdhhc6

Down-regulated or lower (104):
Aifm3, Rbm22, Mzf1, Lyzl6, Sf3b1, Hps5, REN, Rad54l2, Grin1, Rpain, Urb1, Col27a1, Dock5, Arrb1, Cyren, Ighmbp2, Actl10, Rrp1b, Entrep1, Kdm1a, Synrg, Or52h1, Pwwp2b, Far2, Fhip2b,
Wdfy2, Spen, Rmp24, Xrcc3, Slc9a1, Hnf1a, Prkab1, Ercc6, Thrap3, Qrich1, Sdr9c7, Accs, Phf12, Gmeb2, Nsd2, Osbpl11, Lmo3, Fam43a, Trmt13, Rcor1, Satb1, Kdm3b, Taf1, Yjefn3, Dcp1a,
Slc25a19, Oat, Rusc2, Slc1a2, Ahcyl1, Garin5a, Capn8, Slc35e3, Sepsecs, Fam161b, Gatm, Hinfp, Rnf20, Hip1r, Tti2, Plxna1, Cep85, Tada1, Plcb3, Unc5a, Cyp2u1, Ino80, Sema4c, Fbxl18, Olfm1,
Cic, Tenm1, Mrpl4, Rgp1, Naa40, Klc3, Col13a1, Nup42, Ndor1, Nr1i3, Ikzf3, Agtr1a, Hsd17b14, Ccdc183, Chd3, Srsf11, Prpf38b, Map3k3, Chd8, Rai14, Adpgk, Gpatch2, Atxn2l, Fryl, Slc12a7,
Raph1, Grm5, Csf1, Airim
